Organism: Homo sapiens
Source: Enrichr library LINCS L1000 Chem Pert
Set type: genes differentially expressed after treatment with a drug or compound
Resource: https://clue.io/

Up-regulated or higher (40):
- ACAA2 (acetyl-CoA acyltransferase 2)
- ADAMTS7 (ADAM metallopeptidase with thrombospondin type 1 motif 7)
- ADH5 (alcohol dehydrogenase 5 (class III), chi polypeptide)
- ALDH3A2 (aldehyde dehydrogenase 3 family member A2)
- AOX1 (aldehyde oxidase 1)
- ATP2B3 (ATPase plasma membrane Ca2+ transporting 3)
- ATXN2L (ataxin 2 like)
- BHLHE40 (basic helix-loop-helix family member e40)
- BNIP3 (BCL2 interacting protein 3)
- CD8B (CD8 subunit beta)
- CEP76 (centrosomal protein 76)
- CLN8 (CLN8 transmembrane ER and ERGIC protein)
- COL4A3 (collagen type IV alpha 3 chain)
- COPS7B (COP9 signalosome subunit 7B)
- COPZ1 (coat protein complex I subunit zeta 1)
- GGCX (gamma-glutamyl carboxylase)
- GJD2 (gap junction protein delta 2)
- IL22RA1 (interleukin 22 receptor subunit alpha 1)
- IMPDH1 (inosine monophosphate dehydrogenase 1)
- ITGB5 (integrin subunit beta 5)
- KCNA3 (potassium voltage-gated channel subfamily A member 3)
- KIF15 (kinesin family member 15)
- LAMB4 (laminin subunit beta 4)
- MCM3 (minichromosome maintenance complex component 3)
- MLN (motilin)
- MVB12B (multivesicular body subunit 12B)
- MYO1F (myosin IF)
- NPHP4 (nephrocystin 4)
- NR4A3 (nuclear receptor subfamily 4 group A member 3)
- NRIP3 (nuclear receptor interacting protein 3)
- PECR (peroxisomal trans-2-enoyl-CoA reductase)
- PRAF2 (PRA1 domain family member 2)
- PSMD10 (proteasome 26S subunit, non-ATPase 10)
- RTN3 (reticulon 3)
- SLC27A3 (solute carrier family 27 member 3)
- TATDN2 (TatD DNase domain containing 2)
- TAX1BP1 (Tax1 binding protein 1)
- TBC1D1 (TBC1 domain family member 1)
- YIPF1 (Yip1 domain family member 1)
- ZNF821 (zinc finger protein 821)

Down-regulated or lower (13):
- ATP5MJ (ATP synthase membrane subunit j)
- COL19A1 (collagen type XIX alpha 1 chain)
- ALDH6A1 (aldehyde dehydrogenase 6 family member A1)
- CHD3 (chromodomain helicase DNA binding protein 3)
- HADHA (hydroxyacyl-CoA dehydrogenase trifunctional multienzyme complex subunit alpha)
- CCDC33 (coiled-coil domain containing 33)
- FN1 (fibronectin 1)
- ECEL1 (endothelin converting enzyme like 1)
- HADHB (hydroxyacyl-CoA dehydrogenase trifunctional multienzyme complex subunit beta)
- CENPN (centromere protein N)
- P4HA2 (prolyl 4-hydroxylase subunit alpha 2)
- ZC2HC1C (zinc finger C2HC-type containing 1C)
- CDK10 (cyclin dependent kinase 10)

Set: CPC017 MCF7 24H-sb 203580-10.0
